Organism: Homo sapiens
Source: Harmonizome dataset Tahoe Therapeutics Tahoe 100M Perturbation Atlas
Set type: drug perturbation
Association: gene-drug perturbation associations by differential expression of gene following drug perturbation
Measurement: gene expression by RNA-seq

Increased expression (100):
- VIM (vimentin)
- HNRNPA2B1 (heterogeneous nuclear ribonucleoprotein A2/B1)
- TRIO (trio Rho guanine nucleotide exchange factor)
- ERRFI1 (ERBB receptor feedback inhibitor 1)
- RPL13A (ribosomal protein L13a)
- BIRC6 (baculoviral IAP repeat containing 6)
- GNAS (GNAS complex locus)
- FAM13A (family with sequence similarity 13 member A)
- CANX (calnexin)
- PDE4D (phosphodiesterase 4D)
- NDRG1 (N-myc downstream regulated 1)
- NALF1 (NALCN channel auxiliary factor 1)
- DNAJC5 (DnaJ heat shock protein family (Hsp40) member C5)
- ELL2 (elongation factor for RNA polymerase II 2)
- GNPDA1 (glucosamine-6-phosphate deaminase 1)
- HNRNPU (heterogeneous nuclear ribonucleoprotein U)
- PTK2 (protein tyrosine kinase 2)
- RPS6 (ribosomal protein S6)
- RPS8 (ribosomal protein S8)
- HSP90AB1 (heat shock protein 90 alpha family class B member 1)
- MYH9 (myosin heavy chain 9)
- KDM3A (lysine demethylase 3A)
- CHD1 (chromodomain helicase DNA binding protein 1)
- ESYT2 (extended synaptotagmin 2)
- JARID2 (jumonji and AT-rich interaction domain containing 2)
- PPP3CA (protein phosphatase 3 catalytic subunit alpha)
- LDHA (lactate dehydrogenase A)
- RPLP1 (ribosomal protein lateral stalk subunit P1)
- RPL4 (ribosomal protein L4)
- HNRNPA1 (heterogeneous nuclear ribonucleoprotein A1)
- HNRNPK (heterogeneous nuclear ribonucleoprotein K)
- ATP1B1 (ATPase Na+/K+ transporting subunit beta 1)
- IQGAP1 (IQ motif containing GTPase activating protein 1)
- RB1CC1 (RB1 inducible coiled-coil 1)
- AREG (amphiregulin)
- MT2A (metallothionein 2A)
- ROCK1 (Rho associated coiled-coil containing protein kinase 1)
- PLAU (plasminogen activator, urokinase)
- EXT1 (exostosin glycosyltransferase 1)
- RNF145 (ring finger protein 145)
- NPM1 (nucleophosmin 1)
- TAS2R14 (taste 2 receptor member 14)
- POLR2A (RNA polymerase II subunit A)
- ATP11A (ATPase phospholipid transporting 11A)
- PRKDC (protein kinase, DNA-activated, catalytic subunit)
- GPHN (gephyrin)
- RERE (arginine-glutamic acid dipeptide repeats)
- PSME4 (proteasome activator subunit 4)
- RPL19 (ribosomal protein L19)
- FTH1 (ferritin heavy chain 1)
- SF3B2 (splicing factor 3b subunit 2)
- HSPA9 (heat shock protein family A (Hsp70) member 9)
- RPS3 (ribosomal protein S3)
- AKAP12 (A-kinase anchoring protein 12)
- PGK1 (phosphoglycerate kinase 1)
- OGA (O-GlcNAcase)
- GCC2 (GRIP and coiled-coil domain containing 2)
- ACBD3 (acyl-CoA binding domain containing 3)
- USP8 (ubiquitin specific peptidase 8)
- RABGEF1 (RAB guanine nucleotide exchange factor 1)
- PDE10A (phosphodiesterase 10A)
- RLF (RLF zinc finger)
- SMCHD1 (structural maintenance of chromosomes flexible hinge domain containing 1)
- LRP12 (LDL receptor related protein 12)
- TPM3 (tropomyosin 3)
- BDP1 (BDP1 general transcription factor IIIB subunit)
- RPS11 (ribosomal protein S11)
- KPNB1 (karyopherin subunit beta 1)
- RBM6 (RNA binding motif protein 6)
- APLP2 (amyloid beta precursor like protein 2)
- DDX56 (DEAD-box helicase 56)
- SMG7 (SMG7 nonsense mediated mRNA decay factor)
- EPS8 (EGFR pathway substrate 8, signaling adaptor)
- SLC25A37 (solute carrier family 25 member 37)
- THRAP3 (thyroid hormone receptor associated protein 3)
- RSRC2 (arginine and serine rich coiled-coil 2)
- IFRD1 (interferon related developmental regulator 1)
- DYNC1H1 (dynein cytoplasmic 1 heavy chain 1)
- SRRM2 (serine/arginine repetitive matrix 2)
- COPA (coat protein complex I subunit alpha)
- SEC31A (SEC31 homolog A, COPII component)
- YWHAG (tyrosine 3-monooxygenase/tryptophan 5-monooxygenase activation protein gamma)
- APP (amyloid beta precursor protein)
- RPS20 (ribosomal protein S20)
- MAP3K2 (mitogen-activated protein kinase kinase kinase 2)
- KMT2C (lysine methyltransferase 2C)
- RPL11 (ribosomal protein L11)
- CTNNA1 (catenin alpha 1)
- ACTG1 (actin gamma 1)
- ANKRD12 (ankyrin repeat domain 12)
- SMAD3 (SMAD family member 3)
- EIF1 (eukaryotic translation initiation factor 1)
- ARIH1 (ariadne RBR E3 ubiquitin protein ligase 1)
- SPAG9 (sperm associated antigen 9)
- PSD3 (pleckstrin and Sec7 domain containing 3)
- TPD52 (tumor protein D52)
- ARHGAP5 (Rho GTPase activating protein 5)
- NUCKS1 (nuclear casein kinase and cyclin dependent kinase substrate 1)
- PLOD2 (procollagen-lysine,2-oxoglutarate 5-dioxygenase 2)
- ADAR (adenosine deaminase RNA specific)

Decreased expression (100):
- ERO1A (endoplasmic reticulum oxidoreductase 1 alpha)
- ITGA2 (integrin subunit alpha 2)
- NPEPPS (aminopeptidase puromycin sensitive)
- INPP4B (inositol polyphosphate-4-phosphatase type II B)
- ZC3HAV1 (zinc finger CCCH-type containing, antiviral 1)
- MAGI2 (membrane associated guanylate kinase, WW and PDZ domain containing 2)
- RSAD2 (radical S-adenosyl methionine domain containing 2)
- AHNAK (AHNAK nucleoprotein)
- GRB10 (growth factor receptor bound protein 10)
- ATOSA (atos homolog A)
- DOCK4 (dedicator of cytokinesis 4)
- MGAT5 (alpha-1,6-mannosylglycoprotein 6-beta-N-acetylglucosaminyltransferase)
- MAPK6 (mitogen-activated protein kinase 6)
- ABHD17C (abhydrolase domain containing 17C, depalmitoylase)
- CEACAM5 (CEA cell adhesion molecule 5)
- TMTC2 (transmembrane O-mannosyltransferase targeting cadherins 2)
- SEMA3C (semaphorin 3C)
- EFNA5 (ephrin A5)
- HSP90B1 (heat shock protein 90 beta family member 1)
- MYOF (myoferlin)
- ANXA2 (annexin A2)
- KIAA1671 (KIAA1671)
- MYO1E (myosin IE)
- HOOK3 (hook microtubule tethering protein 3)
- WASF2 (WASP family member 2)
- LAMB3 (laminin subunit beta 3)
- NEBL (nebulette)
- P4HB (prolyl 4-hydroxylase subunit beta)
- ZMYM2 (zinc finger MYM-type containing 2)
- KIAA1217 (KIAA1217)
- IMMP2L (inner mitochondrial membrane peptidase subunit 2)
- WARS1 (tryptophanyl-tRNA synthetase 1)
- DOCK5 (dedicator of cytokinesis 5)
- USP53 (ubiquitin specific peptidase 53)
- TANK (TRAF family member associated NFKB activator)
- SAMD9 (sterile alpha motif domain containing 9)
- LNPEP (leucyl and cystinyl aminopeptidase)
- ITCH (itchy E3 ubiquitin protein ligase)
- HSPA5 (heat shock protein family A (Hsp70) member 5)
- PARD3 (par-3 family cell polarity regulator)
- MUC16 (mucin 16, cell surface associated)
- RIGI (RNA sensor RIG-I)
- B4GALT5 (beta-1,4-galactosyltransferase 5)
- DSG2 (desmoglein 2)
- LMAN1 (lectin, mannose binding 1)
- SMG1 (SMG1 nonsense mediated mRNA decay associated PI3K related kinase)
- NBEA (neurobeachin)
- ARHGAP26 (Rho GTPase activating protein 26)
- AGAP1 (ArfGAP with GTPase domain, ankyrin repeat and PH domain 1)
- FBXL20 (F-box and leucine rich repeat protein 20)
- UBE2H (ubiquitin conjugating enzyme E2 H)
- BACE2 (beta-secretase 2)
- NCOR1 (nuclear receptor corepressor 1)
- BCAR3 (BCAR3 adaptor protein, NSP family member)
- NUMB (NUMB endocytic adaptor protein)
- S100A9 (S100 calcium binding protein A9)
- MDM2 (MDM2 proto-oncogene)
- SMYD3 (SET and MYND domain containing 3)
- TNRC6B (trinucleotide repeat containing adaptor 6B)
- FN1 (fibronectin 1)
- SVIL (supervillin)
- PDIA3 (protein disulfide isomerase family A member 3)
- RUFY1 (RUN and FYVE domain containing 1)
- UBC (ubiquitin C)
- ASAP1 (ArfGAP with SH3 domain, ankyrin repeat and PH domain 1)
- RPL31 (ribosomal protein L31)
- RCOR1 (REST corepressor 1)
- CEMIP (cell migration inducing hyaluronidase 1)
- RPL15 (ribosomal protein L15)
- SEC24D (SEC24 homolog D, COPII component)
- AKAP9 (A-kinase anchoring protein 9)
- SMURF1 (SMAD specific E3 ubiquitin protein ligase 1)
- CD99 (CD99 molecule (Xg blood group))
- PRRC2C (proline rich coiled-coil 2C)
- KATNBL1 (katanin regulatory subunit B1 like 1)
- KRT17 (keratin 17)
- KANSL1 (KAT8 regulatory NSL complex subunit 1)
- GAPDH (glyceraldehyde-3-phosphate dehydrogenase)
- S100A6 (S100 calcium binding protein A6)
- PATJ (PATJ crumbs cell polarity complex component)
- HLA-B (major histocompatibility complex, class I, B)
- GPRC5A (G protein-coupled receptor class C group 5 member A)
- PHF21A (PHD finger protein 21A)
- SAMD4A (sterile alpha motif domain containing 4A)
- PRELID2 (PRELI domain containing 2)
- ITPR2 (inositol 1,4,5-trisphosphate receptor type 2)
- SAR1A (secretion associated Ras related GTPase 1A)
- MXD1 (MAX dimerization protein 1)
- FOXO3 (forkhead box O3)
- CD55 (CD55 molecule (Cromer blood group))
- TMSB10 (thymosin beta 10)
- POTEF (POTE ankyrin domain family member F)
- SOX4 (SRY-box transcription factor 4)
- ARHGAP21 (Rho GTPase activating protein 21)
- BNIP3L (BCL2 interacting protein 3 like)
- GOLGB1 (golgin B1)
- TPM4 (tropomyosin 4)
- WDR45B (WD repeat domain 45B)
- NT5C2 (5'-nucleotidase, cytosolic II)
- LOC112694756 (uncharaterized LOC112694756)

Gene list: Arbutin_NCI-H2122
Arbutin perturbation in NCI-H2122 cell line (Tahoe Therapeutics)
